Gene list: LJP005 HT29 24H-NVP-AUY922-10
Species: Homo sapiens
Database: Enrichr library LINCS L1000 Chem Pert
Set type: genes differentially expressed after treatment with a drug or compound
Resource: https://clue.io/

Up-regulated or higher (149):
ACKR3, ADGRA3, ADH1C, ADRB2, AFF1, AGR2, ALCAM, ARID4B, ARMCX1, ASS1, ATG14, BAZ2B, BDH2, BEX1, BNIP3L, BRD8, BTN3A2, BTN3A3, CALCOCO1, CBLB, CCDC28A, CCNG1, CCNG2, CD24, CD74,
CDH1, CDH17, CEACAM5, CEACAM6, CHI3L1, CITED2, CLU, CMAHP, CP, CRISP3, CRYAB, CXCL5, DAPK1, DECR1, DNAJB6, ELANE, ERBB3, FAM13B, FAXDC2, FGFR2, FOXO4, FXR1, FZD5, GABARAPL1, GABRP,
GDPD5, GLRX, GLUL, GPX3, GRAMD2B, H2AC6, H2BC8, HECA, HEPH, HLA-E, HMGN3, HSD17B11, HSPA1A, HSPB1, HSPH1, IDO1, IGBP1, IRS1, KDM3A, KIF20A, KLF5, KLHL24, LCN2, LGR5, MAGED2,
MAOA, MAP1LC3B, MKRN1, MMP10, MS4A3, MYB, MYBPC1, NARF, NBR1, NEU1, NPC2, NRIP1, NUPR1, OARD1, OSBPL9, PAN2, PARP8, PBXIP1, PDLIM5, PDZK1, PIK3IP1, PLA1A, POLR1D, PROM1, PROS1,
PTPRK, QPRT, RAB17, RARRES1, S100A8, SARAF, SCPEP1, SELENBP1, SERINC5, SH3BGRL, SLC15A2, SLC34A2, SLC6A14, SLPI, SNAP23, SNX2, SOX4, SPINK1, ST13, ST6GAL1, ST6GALNAC2, STXBP1, SULT1A1, SYF2, SYNE2,
TAX1BP1, TMEM59, TNFSF10, TNNT1, TOX3, TP53TG1, TPP1, TPST2, TRIM2, TRIM38, TSC22D3, TSPYL5, TXNIP, UBE2H, VDAC1, VSIG4, WDTC1, WFDC2, WIF1, YIPF3, YPEL5, ZKSCAN1, ZMYM2, ZNF292

Down-regulated or lower (139):
- ABCE1 (ATP binding cassette subfamily E member 1)
- ADO (2-aminoethanethiol dioxygenase)
- AHR (aryl hydrocarbon receptor)
- AMD1 (adenosylmethionine decarboxylase 1)
- AREG (amphiregulin)
- BOP1 (BOP1 ribosomal biogenesis factor)
- BYSL (bystin like)
- C1QBP (complement C1q binding protein)
- CA12 (carbonic anhydrase 12)
- CALML3 (calmodulin like 3)
- CAVIN1 (caveolae associated protein 1)
- CCDC85B (coiled-coil domain containing 85B)
- CCDC86 (coiled-coil domain containing 86)
- CCNE2 (cyclin E2)
- CD320 (CD320 molecule)
- CDC25A (cell division cycle 25A)
- CDC45 (cell division cycle 45)
- CDC6 (cell division cycle 6)
- CDCA4 (cell division cycle associated 4)
- CKAP4 (cytoskeleton associated protein 4)
- COL15A1 (collagen type XV alpha 1 chain)
- COL3A1 (collagen type III alpha 1 chain)
- CPE (carboxypeptidase E)
- CTNNAL1 (catenin alpha like 1)
- CTPS1 (CTP synthase 1)
- DDX21 (DExD-box helicase 21)
- DPH2 (diphthamide biosynthesis 2)
- DTL (denticleless E3 ubiquitin protein ligase adapter)
- DUSP2 (dual specificity phosphatase 2)
- DUSP4 (dual specificity phosphatase 4)
- DUSP6 (dual specificity phosphatase 6)
- DUSP7 (dual specificity phosphatase 7)
- EFS (embryonal Fyn-associated substrate)
- EIF4EBP1 (eukaryotic translation initiation factor 4E binding protein 1)
- ELOVL6 (ELOVL fatty acid elongase 6)
- ENDOD1 (endonuclease domain containing 1)
- EREG (epiregulin)
- EXOSC2 (exosome component 2)
- F12 (coagulation factor XII)
- FABP5 (fatty acid binding protein 5)
- FABP7 (fatty acid binding protein 7)
- FAM216A (family with sequence similarity 216 member A)
- FEN1 (flap structure-specific endonuclease 1)
- FJX1 (four-jointed box kinase 1)
- FKBP10 (FKBP prolyl isomerase 10)
- FOSB (FosB proto-oncogene, AP-1 transcription factor subunit)
- FOSL1 (FOS like 1, AP-1 transcription factor subunit)
- GAL (galanin and GMAP prepropeptide)
- GALNT6 (polypeptide N-acetylgalactosaminyltransferase 6)
- GART (phosphoribosylglycinamide formyltransferase, phosphoribosylglycinamide synthetase, phosphoribosylaminoimidazole synthetase)
- GEMIN4 (gem nuclear organelle associated protein 4)
- GINS1 (GINS complex subunit 1)
- GINS2 (GINS complex subunit 2)
- GREM1 (gremlin 1, DAN family BMP antagonist)
- GRWD1 (glutamate rich WD repeat containing 1)
- H2AX (H2A.X variant histone)
- HBB (hemoglobin subunit beta)
- HBEGF (heparin binding EGF like growth factor)
- HNRNPAB (heterogeneous nuclear ribonucleoprotein A/B)
- IER3 (immediate early response 3)
- IFRD2 (interferon related developmental regulator 2)
- KCTD12 (potassium channel tetramerization domain containing 12)
- KLF4 (KLF transcription factor 4)
- LOXL1 (lysyl oxidase like 1)
- MAP1B (microtubule associated protein 1B)
- MAPK13 (mitogen-activated protein kinase 13)
- MCM10 (minichromosome maintenance 10 replication initiation factor)
- MCM2 (minichromosome maintenance complex component 2)
- MCM3 (minichromosome maintenance complex component 3)
- MCM4 (minichromosome maintenance complex component 4)
- MCM5 (minichromosome maintenance complex component 5)
- MCM6 (minichromosome maintenance complex component 6)
- MGLL (monoglyceride lipase)
- MOXD1 (monooxygenase DBH like 1)
- MRPL3 (mitochondrial ribosomal protein L3)
- MRTO4 (MRT4 homolog, ribosome maturation factor)
- MSH6 (mutS homolog 6)
- MXRA5 (matrix remodeling associated 5)
- MYC (MYC proto-oncogene, bHLH transcription factor)
- NAT10 (N-acetyltransferase 10)
- NME1 (NME/NM23 nucleoside diphosphate kinase 1)
- NOLC1 (nucleolar and coiled-body phosphoprotein 1)
- NOP16 (NOP16 nucleolar protein)
- NOP56 (NOP56 ribonucleoprotein)
- NPM3 (nucleophosmin/nucleoplasmin 3)
- NR3C1 (nuclear receptor subfamily 3 group C member 1)
- NUP210 (nucleoporin 210)
- NXT1 (nuclear transport factor 2 like export factor 1)
- ODC1 (ornithine decarboxylase 1)
- PAICS (phosphoribosylaminoimidazole carboxylase and phosphoribosylaminoimidazolesuccinocarboxamide synthase)
- PCNA (proliferating cell nuclear antigen)
- PFKP (phosphofructokinase, platelet)
- PHLDA2 (pleckstrin homology like domain family A member 2)
- PMP22 (peripheral myelin protein 22)
- PNP (purine nucleoside phosphorylase)
- POLE2 (DNA polymerase epsilon 2, accessory subunit)
- POLR2L (RNA polymerase II, I and III subunit L)
- PPARG (peroxisome proliferator activated receptor gamma)
- PPAT (phosphoribosyl pyrophosphate amidotransferase)
- PPIF (peptidylprolyl isomerase F)
- PPRC1 (PPARG related coactivator 1)
- PRPF19 (pre-mRNA processing factor 19)
- PRPF4 (pre-mRNA splicing tri-snRNP complex factor PRPF4)
- PSD3 (pleckstrin and Sec7 domain containing 3)
- PTGS1 (prostaglandin-endoperoxide synthase 1)
- PTGS2 (prostaglandin-endoperoxide synthase 2)
- PUM3 (pumilio RNA binding family member 3)
- PUS7 (pseudouridine synthase 7)
- PYCR1 (pyrroline-5-carboxylate reductase 1)
- RAB20 (RAB20, member RAS oncogene family)
- RAD51 (RAD51 recombinase)
- RGS5 (regulator of G protein signaling 5)
- RIOX2 (ribosomal oxygenase 2)
- RNH1 (ribonuclease/angiogenin inhibitor 1)
- RPP40 (ribonuclease P/MRP subunit p40)
- RRP12 (ribosomal RNA processing 12 homolog)
- RRS1 (regulator of ribosome synthesis 1)
- RTN1 (reticulon 1)
- RUVBL1 (RuvB like AAA ATPase 1)
- SACS (sacsin molecular chaperone)
- SCGB2A2 (secretoglobin family 2A member 2)
- SDC1 (syndecan 1)
- SERPINE2 (serpin family E member 2)
- SFN (stratifin)
- SLC20A1 (solute carrier family 20 member 1)
- SPRY4 (sprouty RTK signaling antagonist 4)
- SRM (spermidine synthase)
- THAP12 (THAP domain containing 12)
- TIMM8B (translocase of inner mitochondrial membrane 8 homolog B)
- TIPARP (TCDD inducible poly(ADP-ribose) polymerase)
- TIPIN (TIMELESS interacting protein)
- TLCD3A (TLC domain containing 3A)
- TMEM109 (transmembrane protein 109)
- TMEM158 (transmembrane protein 158)
- TNC (tenascin C)
- TSEN2 (tRNA splicing endonuclease subunit 2)
- UCK2 (uridine-cytidine kinase 2)
- UNG (uracil DNA glycosylase)
- WEE1 (WEE1 G2 checkpoint kinase)
